Organism: Mus musculus
Source: Enrichr library Gene Perturbations from GEO
Set type: genes differentially expressed after knockdown, knockout, mutation or overexpression of the named gene
Resource: http://www.ncbi.nlm.nih.gov/geo/

Up-regulated or higher (213):
1110038B12Rik, 2410006H16Rik, Acta1, Actb, Akr1a1, Aldh1l2, Ampd3, Asns, Atf4, Atf5, Atp5f1b, Atp6v1f, Atp6v1g1, B2m, BC094435, Btg1, C1qbp, Ca6, Ccnd2, Cct2, Cct5, Cct7, Chac1, Chchd10, Cited2,
Cnbp, Cnih1, Crlf1, Cth, Cyb5r1, Cyc1, Ddx17, Denr, Dusp4, Eef1a1, Eef1b2, Eef2, Eif2s2, Eif3c, Eif3f, Eif3g, Eif3i, Eif4a2, Eif4ebp1, Erdr1x, Erh, Ero1a, Esf1, Fth1, Ftl1,
Gadd45a, Gars1, Gas5, Ghitm, Gm10268, Gm10269, Gm10335, Gm12191, Gm16409, Gm5805, Gm6756, Gm8096, Gm8225, Got1, Grem1, Gsto1, Hax1, Hint1, Hmga1b, Hmox1, Hnrnpf, Hspd1, Hspe1, Htra1, Iah1,
Iars1, Ifrd1, Imp3, Il11, Itpripl2, Kxd1, Lamp1, Lamtor5, Lce1h, Lgals3, Llph, LOC630855, Lonp1, Fez1, Mdfic, Mrpl24, Mrps17, Mt1, Mt2, Mthfd2, Nars1, Nme2, Myc, Nop56, Npm1,
Nupr1, Pabpc4, Pcbp1, Pcna, Pfdn6, Phf10, Phgdh, Plaur, Plin2, Ppid, Prdx1, Prdx6, Prr32, Psat1, Psma4, Psmb3, Psmb5, Psmb6, Psmd8, Psph, Lars1, Rack1, Rars1, Rhoc, Rnaset2b,
Rpl10, Rpl10a, Rpl12, Rpl14, Rpl17, Rpl17-ps10, Rpl18, Rpl18a, Rpl19, Rpl22, Rpl23, Rpl23a, Rpl26, Rpl27, Rpl27a, Rpl28, Rpl3, Rpl31-ps12, Rpl31-ps17, Rpl32, Rpl34, Rpl35a, Rpl38, Rpl39, Rpl41,
Rpl6, Rpl7a, Rpl8, Rpl9, Rplp0, Rplp1, Rps10, Rps11, Rps12, Rps14, Rps15a, Rps16-ps2, Rps17, Rps18, Rps18-ps6, Rps19, Rps2, Rps21, Rps23, Rps24, Rps27a, Rps27rt, Rps29, Rps3a1, Rps5,
Rps6-ps4, Rps7, Rps8, Rpsa, Rras2, Rsl1d1, Rtraf, Sars1, Sat1, Scpep1, Serpinb2, Spp1, Shmt2, Slc25a39, Slc3a2, Slc7a3, Snhg12, Snhg6, Snhg8, Sox4, Sqstm1, Steap1, Taldo1, Tars1, Tcea1,
Tcl1b3, Tfpi2, Tmem126a, Tnfrsf12a, Trib3, Trim35, Txnrd1, Ubb-ps, Ubxn1, Vdac3, Wars1, Zbtb18, Zfas1

Down-regulated or lower (387):
Tmem263, Abracl, Copa, Pfn1, Prss23, Actg2, Ugdh, Tm4sf1, Eeig2, Flna, Crip1, Eif4g1, Rnf145, Cxcl5, Tpm2, Timm17a, Csde1, Marcks, Col12a1, Tmsb10, Calm2, Bex3, Col1a1, Rexo2, Socs5,
Nid1, Me1, Unc5b, Ckap2, Egr1, Cnn3, Nuak1, Gm6402, Mki67, Chchd2, Gabarap, Fstl1, Cav1, Gng10, Calr, Man2a1, Grb14, Oat, Plk1, Tpi1, Eif5a, Rpl22l1, Amotl2, Ppib, Arl5a,
H19, Ccna2, Ccn4, Rps26, H2ax, Nedd4, Scd2, F2r, U90926, Cox6c, Itga5, Cst3, Ptn, Jpt2, Swi5, Tnc, Kif22, Hdlbp, Arf1, Oaz1-ps, Arf4, Smad6, Prrx1, Loxl1, Mtch1,
Idi1, Cks1b, Hnrnpa3, Rad21, Gm5526, Cnn2, Maged1, Prelid1, Col5a2, Pcolce, Srm, Ranbp1, Rcn1, Selenos, Mylk, Parva, F3, Ssr3, Hspb6, Fam114a1, Capn2, Tns1, Copb2, Prl2c3, Sparc,
Tfpi, BC052688, Serpinh1, Eva1b, Ilk, Xpo1, Uqcrh, Oaz1, Ube2c, Hmgcs1, Rpl24, GM3601, Prmt1, Col3a1, Polr2l, Ect2, Hsp90b1, Ier3, Ptms, Rhoj, Actn1, Phldb2, P4hb, Grem2, Postn,
Plpp3, Sorbs1, Rbbp7, Errfi1, Csrp1, Yap1, Cd248, Tagln, Aldoa, Lasp1, Srsf1, Pgk1, Cltc, Ccn1, Cyp1b1, Ccl7, Arpc4, Cd9, Tagln2, Arln, Cdc42ep3, Timp2, Ankrd1, Rnase4, Snx3,
Snai1, Col4a1, Mmp14, Armcx2, Nrp1, Pdia3, Tceal8, Hmgn2-ps1, Anxa3, Epb41l3, Pbk, Camk2g, Pdia6, Cyb5a, Pdlim5, Myl9, Pdgfrb, Psmb2, Adam12, Tgfb3, Ifi211, Col5a1, Ctnnd1, Cd81, Slc16a3,
Mcam, Laptm4a, Emp3, Gm11847, Clic4, Tmem119, Ahcyl1, Pygb, Gm6788, Ifitm3, Naa38, Xbp1, Ecm1, Myl6, Tmsb4x, Atp5me, Pmp22, Pfkl, Gpr176, Rpn1, Fhl1, Fkbp10, Birc5, Col1a2, Sec23a,
Pea15a, Pkm, Zfp503, Ckb, Morf4l2, Fgf7, Plac8, Atp1b3, Gdi2, Adm, Tma7, Dap, P4ha1, Oxct1, Il1rl1, Plekhg2, Septin11, Ccl2, Anxa5, Fabp5, Bgn, Ccnb2, Lpp, S100a4, Selenok,
Plpp1, Uso1, Psma2, Gm2710, Cfl1, Ostc, S100a11, Ddb1, Thbs1, Arhgdia, Bicc1, Actr3, Cck, Thy1, Thbs2, Cnn1, Srsf2, 1200015M12Rik, Arl6ip1, Srsf5, Kdelr3, Eno1b, Tpm1, Gm12481, Arpc5,
Ckap4, Prdx5, Id3, Cox7a2, Dstn, Col6a2, Gnai2, Thbd, Filip1l, Serp1, Efemp1, Vim, Adgra2, Id4, Gpx1, Adam9, Col6a3, Picalm, Id1, Tuba1b, Septin7, Canx, Cemip, Rpa1, LHFP,
Pgam1, Manf, C1qtnf3, Hnrnph1, Idh1, Fkbp1a, Crabp1, Hnrnpa2b1, Fus, Gask1b, Cse1l, Emp1, Sec61b, Tceal9, Actn4, Dynll1, Palld, Calm1, Tmem70, Col4a2, H2ac23, C78339, Atp5mc3, Cks2, Vcl,
Anxa6, Mad2l1, Srsf9, Rrm1, Selenoh, Dctn6, Msrb1, Chst12, Gapdh, RAB1, Cdk1, Sgk1, Atp5pd, Atp5pb, Prrx2, Ly6a, Ywhae, Surf4, Anln, Rcn3, Prc1, Pdcl3, Gadd45g, Cavin2, Gstp1,
Tpm4, Niban2, Twist2, Ddah1, S1pr3, Hspa1b, Galnt18, Kctd10, Crtap, A130040M12Rik, Fermt2, Gsn, Fat1, Calu, Vasp, Nptn, Txndc5, 2310022B05Rik, Ccn2, Rrm2, Galnt2, Arhgdib, E430024C06RIK, Ccng1, Basp1,
Fscn1, Kpna2, Fkbp9, Bag2, Nrn1, Esyt2, Cthrc1, Etfb, Sh3bgrl, Hspb1, Dbi, Dek, Spry1, Ldha, Cdc20, 3930401B19Rik, Loxl3, Myadm, Smc4, Aspn, Pls3, Tubb6, Ctnnb1, Sec24d, Slc25a4,
Ltbp2, Hspa5, Lima1, Wdr1, Pdcd5, Col6a1, Mgat2, Loxl2, Hmgb1, Ptma, Hacd1, Sar1a

Gene list: Pfkl OE mouse GSE4695 sample 230
Study: GSE4695
